# BPGM

Organism: Homo sapiens
Source: CM4AI KOLF21J CRISPRi Gene Perturbation Atlas, Harmonizome

Up-regulated genes (212):
CLDN14, PSCA, ALG10B, FABP1, SLC22A8, SH3RF2, U2SURP, HAPLN2, TSKS, ASAH2, TRIM7, GPHN, SHE, S100A14, ING3, PPM1K, SPAM1, C2CD4D, ERMN, SMIM43, SLN, SLC40A1, IGSF22, CCN6, KCNRG,
CCN3, ENTHD1, ZRANB3, RHAG, ABCB11, HAND2, TMIGD2, TEK, HMBOX1, MUSK, TEX38, LORICRIN, HNF1B, SLC35A3, CAPSL, SPTBN1, TBX22, UTS2B, MORN4, PKNOX1, LY6G5C, ATP10B, MEI1, KATNBL1, MAMLD1,
OR51M1, GCNT1, RORC, PDCD1, ZNF772, VWA3B, OR2AT4, LZIC, CD244, CALCB, SLC5A7, MILR1, EBLN1, RTL9, SUFU, MEOX1, KNCN, BTK, RGS4, ZNF534, TENT5C, UBR1, SYT5, PAX5, TMEM132C,
C6orf58, KLF8, TGM4, HCK, PPP1R3G, MARCOL, RHOC, NAT9, SIM2, LIPC, NTSR2, P2RY8, FGFR1OP2, GDF3, BCL2L15, PCDHB5, PIP, SLC30A2, KLF4, C5orf46, KLHL6, SPMIP9, SRXN1, NPB, RBM15B,
PRSS55, ABHD15, VCX3A, HHATL, AGT, TRPV6, SHOX, BAHCC1, MMP20, MTX2, GATC, TMEM88, SLC6A20, BEND4, CD300A, FOSB, ZAR1, C20orf202, UTP4, UBQLNL, HCLS1, ROPN1L, IZUMO4, MLN, LAMB3,
SIPA1L1, SLC6A13, PRR4, ADAD2, DHH, ASPA, GATAD2B, SSR1, ZNF728, SLC16A8, CCER2, AKNAD1, STOML3, CTSO, SLFN11, LY6G6D, P2RX1, MYO16, MOS, ZNF780B, MNX1, C11orf87, HAS1, GPR149, NCAPD3,
LIPK, CDYL2, RGR, ZNF416, DDC, KIF12, OR13A1, C1orf162, ACER1, AKAIN1, TCP11, RERGL, BMPER, PDXDC1, DPYD, NKX3-2, H2BW2, CPNE5, CRTC1, UNC13C, PSKH2, RDH10, OFD1, NIPA1, TYROBP,
DCLRE1A, MUC5B, C7, PLET1, STYXL2, TAS2R13, FUZ, UGT2B7, PFDN4, FGF21, HSPB9, CSF1R, SPATA9, CCIN, PABPC1L2A, RNF17, RERE, MMP24, MUC15, SLC52A1, MS4A4A, OR2J2, PDC, TRPV4, PGM5,
LRRC32, ADAM2, ZACN, BZW1, IQCN, SSC4D, CPLX1, RASGRP3, IRF5, MOBP, CACNG1, GOLGA8M
